Gene set: CPC005 MCF7 6H-dubinidine-10.0
Species: Homo sapiens
Database: Enrichr library LINCS L1000 Chem Pert
Set type: genes differentially expressed after treatment with a drug or compound
Resource: https://clue.io/

Up-regulated or higher (10):
CPNE6, HDGFL3, ARHGAP28, CCNH, ATRX, IKBKB, PRPF4, ATP6V0C, ZWINT, HGD

Down-regulated or lower (23):
GH1, DNAJC9, BCLAF1, AFF1, JPT2, CSN2, ADAR, ZRSR2, REX1BD, ZSCAN16, AGPAT4, ZYX, DHRS2, IL16, ITGA8, ZZEF1, ZSCAN12, HAS1, CSN1S1, LYRM1, ZPBP, UBE2J1, ST3GAL5
